Gene set: Undergoing Mediated Activation Attenuation GSE117329 2
Species: Homo sapiens
Database: Enrichr library RNAseq Automatic GEO Signatures Human
Study: GSE117329
Set type: genes differentially expressed between conditions of a GEO RNA-seq study

Up-regulated or higher (250):
ABL1, ACBD3, ADAMTS4, ADO, ADPRH, AGPS, AGTRAP, ALKBH2, ANKRD42, ARL4C, ARMC5, ASB13, ATP10A, ATP2A3, AVEN, AZIN2, B3GAT3, B4GALT1, B4GALT3, BGN, BHLHE40, BLOC1S2, C1orf122, C3orf80, C6orf47,
CA13, CALB2, CALHM6, CCDC9, CDC42SE1, CDH2, CDK14, CELSR1, CH507-42P11.8, CHPF, CLDN14, COL5A1, COL7A1, COMMD5, COMT, CRLF1, CSRNP1, CTSZ, CYP27B1, CYTH1, DAAM1, DAPK3, DCBLD1, DEDD2, DGUOK,
DHRS7, DHRSX, DLC1, DNAJC12, DOCK6, DSE, DUSP16, DYRK4, EDNRA, EGR2, ETV6, F2RL1, FAM20C, FAP, FGF14, FHOD3, FIBIN, FN1, FNDC3B, FOXP4, FSTL3, FUT4, GANAB, GAS7, GLI1,
GNA12, GOPC, GPC6, GPR68, HAPSTR1, HDX, HEPHL1, HES6, HEYL, HIVEP2, HLCS, HM13, HMGXB3, HOPX, HSF2BP, IER2, IER3, IFNWP19, IL1A, INSYN2A, IRF2BP2, ISG15, ITGBL1, ITPRIPL2, JMJD6,
JTB, JUNB, KBTBD11, KIF5A, KLF10, KSR1, LHFPL2, LIF, LIMK1, LIMS1, LINC02693, LMAN2, LTBP2, MAGEF1, MATN3, MB21D2, MBD1, MED8, METTL22, METTL23, MFAP2, MFAP3L, MGRN1, MICAL2, MORN4,
MPLKIP, MRPL2, MRPL40, MRTFA, MSC, MTHFS, NALCN, NBAS, NCK2, NDUFC2, NNMT, NOB1, NOCT, NSMCE1, NUAK1, NUS1P1, OLAH, P2RX1, P4HA3, PAFAH2, PALM2AKAP2, PANX1, PDE4D, PDGFC, PDLIM3,
PDLIM4, PEF1, PELO, PGBD5, PGM3, PHC2, PI4K2A, PID1, PIERCE2, PLK3, PMEPA1, POLR1H, POSTN, POU2F2, PPARD, PPIB, PPP1R18, PRRX1, PSENEN, PSPH, PTHLH, PTPRN, PWWP2A, QNG1, RALA,
RBM4, REST, RFXANK, RGCC, RIPK2, RNF113A, RNF121, RNF7, ROS1, RPL23AP7, RPL23AP82, RTL8A, RUNX1, RUSF1, SCG5, SCMH1, SERINC2, SERP1, SERPINH1, SERTAD1, SGIP1, SH3KBP1, SH3TC1, SHMT2, SIK1,
SIPA1L1, SKI, SKIL, SLC19A2, SMAD7, SMURF1, SPAG7, SPECC1, SRA1, SSR4, ST6GAL2, STK17B, SUGCT, SYT1, TADA3, TBC1D7, TENT5A, TFPT, TGFB1I1, TMEM208, TNFAIP6, TPBG, TRAF4, TRIM61, TRPA1,
TSKU, TSPYL5, TULP4, UBAP1, UNC13A, UQCC5, USP11, VCAN, VDR, VEGFA, VMP1, VWA8, WBP1L, ZBTB6, ZC3HAV1, ZFHX3, ZFP57, ZKSCAN7, ZNF213, ZNF22, ZNF408, ZNF560, ZNF646, ZNF668, ZNF697

Down-regulated or lower (250):
MEGF6, TCAF2, OVOS2P, CXADR, FIGN, SOX13, ALDH3A2, CYP26B1, NYAP1, SYNPO, SECISBP2L, GIT2, RPS6KA3, ARHGAP21, MYOF, CTNNAL1, OAS1, EGFR, KRT18, C2CD2, JADE2, PTPRQ, CD22, TNFRSF1B, ARHGEF28,
FLVCR2, ALDH1A3, SPON1, CTC1, NOTCH3, IGFBP5, KRIT1, NID2, ATG16L2, NEDD4L, STAG3, CTDSPL, ZBTB18, LAMA3, IFNAR1, TOM1L2, PHLPP1, SERTAD2, EDA, CLDN11, AGFG2, STAG3L3, KLHL23, LY6K, WNK4,
PEAR1, TRNP1, TNNT2, PXMP4, ITPK1, ANKRD36, SEMA3D, IGFBP4, SMAD3, MAP3K1, EGFLAM, ITGA7, IL6R, PVRIG, ZG16B, GFOD1, TMEM245, KAT2B, STS, GK5, GNRH1, MAP3K14, UTRN, NFE2L3, RGS4,
FCHO2, EPHB6, VWF, SLC4A4, HSDL2, BAIAP2, GPRC5A, ABI3BP, CORO2B, CD34, SNTB2, ADAMTS1, HSD17B11, ENDOD1, LIFR, DYRK2, SERPINB9, ATP8B1, CLEC3B, NEB, FBLN7, TMEM123, MED12L, RASL11A, PLS3,
ATP2B4, APOA1, ADCY3, LDLRAP1, DES, PLK2, JAG1, RALGPS2, NRXN3, PIM1, ID4, RP11-61L23.2, LY6E, AQP7, ADGRF5, ERCC6, ANKRD36B, RECK, OXTR, SEPTIN10, PDK4, ZDHHC3, SFRP1, RTL3, PCDH7,
PLEKHG3, NFIB, PIGN, WT1, VCAM1, TNNI1, AK3P5, SEPTIN7, RERE, CDAN1, AC024560.3, GNA14, SUSD2, TNXB, IGFBP2, DOCK4, ARHGAP29, ST3GAL5, PLEKHG4, DCLK1, POLN, NAV2, GLCE, STAG3L2, FLOT2,
ADORA2B, PLEKHG6, BMP6, SOCS5, VSIG10, C5, CPA4, ADAMTS9, SEMA6A, PREX1, TMEM50B, BMPER, ANKRD33B, AFAP1L2, TJP2, RDH10, TENT5B, TRIOBP, SYNE2, AOX1, LILRB4, EBF2, EVA1C, IKZF2, KDR,
GRK5, PBX1, LIMD1, MEIS2, CPED1, DPY19L2P1, LARGE1, TMOD2, PKHD1L1, CASS4, MGST1, UNKL, CLEC2B, C1QTNF3-AMACR, SPTBN5, ACADSB, CCBE1, FAM107A, KITLG, GALNT9, GLUL, BCAS1, FAM234B, CDHR3, CDC25B,
ITSN1, PLCXD3, FGL2, CDH24, SBSN, DOCK5, RARRES1, SLC43A2, MPDZ, MYOD1, LRRC8D, RASSF7, ACTC1, NMNAT2, ELOVL2, MALT1, NEURL1B, TGFBR3, TNFRSF8, LRRN4, MSL1, HPSE, ANKRD29, ABCC5, SNAPC3,
AHNAK, SPRY1, PPP1R14A, MYRF, CDC42EP4, ANKRD36C, HSPA1A, LHX2, PLXNB3, ARHGAP23, TYRO3, DENND3, ESR2, TFPI2, RNF141, ANGPT2, GPAT3, PRKAR1B, SAMHD1, MELTF, DIP2A, PLAT, SHISA3, SLK, NT5DC3
